Organism: Homo sapiens
Source: Harmonizome dataset LINCS L1000 CMAP Signatures of Differentially Expressed Genes for Small Molecules
Set type: small molecule perturbation
Association: gene-small molecule associations by differential expression of gene following small molecule perturbation
Measurement: gene expression by L1000 assay

Increased expression (35):
1060P11.3, ABCC4, ALDH1A1, AQP3, BAMBI, C7, CADM1, CCND2, DDIT4, DEPTOR, DNAJA3, EHD3, EPHX1, GABBR2, HERPUD1, HEY1, HS2ST1, IGFBP5, IL1R1, ITM2A, KCNJ16, LOC100505650, MPZL2, NCALD, PPL,
PTCH1, QPCT, RBKS, RRAGD, SNAP25, ST6GALNAC2, VLDLR, WFDC1, WNT5A, ZNF586

Decreased expression (46):
ADIRF AREG ARL4C ARMCX2 AZGP1 CCL2 CCND1 CD14 CREB1 CXCL10 CXCL8 DKK1 DUSP6 EFNB2 EGR3 FABP4 FOSL1 GEM GLIPR1 HBEGF HMGA2 IER3 IL13RA2 ISG15 ITGAM
LAMB3 LGALS3BP LTF MAP4K4 MAPT MARCKS MMP9 PAN2 PEG10 PHLDA2 PIP PLAUR PTX3 RCAN1 SELENOP SGCB SOX11 SOX9 TBC1D9 TFF1 TLR4

Gene set: BRD-K85402309_dovitinib_HS578T_3_h_0.04_um
